Organism: Homo sapiens
Source: Enrichr library HDSigDB Human 2021
Set type: gene signatures collected for Huntington's disease research
Resource: https://www.hdinhd.org/

Genes (243):
A2M, ABCA4, ACACB, ACAD8, ACE, ACOX2, ACSS3, AGBL2, AHCYL2, AK7, AQP1, ARHGEF16, ARMC3, ATP11C, BAIAP2L1, BDKRB1, BEST3, BST2, BTNL9, CA12, CA14, CAB39L, CACHD1, CALML4, CAPSL,
CCDC146, CCDC162P, CCDC170, CCDC24, CD55, CD59, CDH3, CES2, CFAP126, CFAP206, CFAP43, CFAP44, CFAP45, CFAP52, CFAP65, CFAP70, CGB1, CGB2, CGB3, CGB5, CGB7, CGB8, CIMAP3, CLDN1, CLDN2,
CLIC6, CLTRN, COL17A1, COL4A3, COL4A4, COL8A1, COL8A2, COL9A3, COX6B2, CPN1, CRB2, CRB3, CRHR2, CSRP2, CTSC, DMRT3, DNAAF3, DNAI1, DNAI3, DNAJB13, DNALI1, DPEP1, DQX1, DRC10, DRC7,
DRC9, DSG2, DSP, DYNLRB2, ECI2, ECRG4, EFHC1, ELOVL7, EMB, ENO4, ENPP2, EPN3, EPS8L2, ERLIN2, ESM1, ETFA, F5, FAM161A, FAM216B, FAM47E, FAM47E-STBD1, FHAD1, FKBP9, FOLR1, FOXJ1,
FREM1, GALM, GGH, GLB1L2, GPX8, GULP1, HFE, HOATZ, HTR2C, IQUB, ITGB2, ITPRIPL1, JHY, KCNE2, KCNJ13, KIF9, KL, KRT18, KRT8, LAMB1, LAMP2, LARGE2, LBP, LDC1P, LGALS3BP,
LHB, LLGL2, LMX1A, LOXL4, LRATD2, LRRC23, LRRIQ1, MDFIC, MGST1, MLF1, MMP15, MMP2, MOSPD1, MR1, MTFR1, MYCBPAP, NEK5, NID2, NPR3, NQO1, OCA2, OCLN, ODAD1, OOEP, OR4E1,
OTX2, OTX2-AS1, PCCA, PCOLCE2, PDGFD, PDZK1IP1, PERP, PLA2G5, PLEK2, PON1, PON3, PPP1R3B, PRDM16, PRELP, PRLR, PRR32, PRRG4, PSD2, RAB11FIP1, RAB20, RBM47, RBPMS2, RD3, RDH5, RHOD,
RRH, RS1, RSPH1, RSPH4A, SCARA5, SEC14L4, SEMA3B, SGMS2, SH3D19, SLC12A2, SLC16A12, SLC16A2, SLC16A8, SLC16A9, SLC28A3, SLC29A4, SLC2A12, SLC31A1, SLC37A2, SLC39A4, SLC4A2, SLC4A5, SLCO1A2, SMIM5, SMO,
SNTB1, SOSTDC1, SOWAHC, SPAG16, SPATA18, SPEF2, SPINT2, SPTLC2, SPTLC3, ST6GALNAC2, STEAP1, STEAP1B, STEAP2, STEAP4, SULF1, SULT1C2, SULT1C3, SULT1C4, TBC1D9, TC2N, TCN2, TEKT1, TJP3, TMEM184A, TMEM237,
TMEM72, TMPRSS11A, TNS4, TP73, TRPM3, TRPV4, TSPAN33, TTC21A, TTLL6, TTR, TUBA1C, UBXN10, VWA5B1, WDR72, WDR86, WFDC2, ZNF185, ZSCAN10

Gene list: Cortex RNA M16 Module (Lightcyan) PMID26900923
Study: PMID:26900923
